Gene list: CPC013 NPC 24H-BRD-K93296644-10.0
Species: Homo sapiens
Database: Enrichr library LINCS L1000 Chem Pert
Set type: genes differentially expressed after treatment with a drug or compound
Resource: https://clue.io/

Up-regulated or higher (85):
HMGA2 ARHGEF10 PATZ1 LAMP2 CPOX NPDC1 PPP1R14B TBC1D1 LMO4 SFRP1 PKLR GGT1 GMNN NPHP4 RREB1 CHIC2 PDE4DIP NPRL3 COPZ1 KCNMA1 HSPA1L TXNRD1 XK TCP10L3 LOC100170939
SPICE1 MSX1 ASCL3 YME1L1 CDH3 FERMT2 ITGA2B FBLN2 COMMD8 IL16 INTS9 TJAP1 PRX MIS18A RPA1 SNX11 GMPPA CTNNAL1 METTL4 PIP PLIN3 NOX1 GSAP APMAP POGLUT2
APIP NRXN2 ARG1 DOCK6 FOSL1 IFNGR1 DNMT1 REEP4 CD4 RPAP1 CTSE HUS1 ARHGEF12 C2CD2 MLEC CSK MAP2K7 ARHGDIA YIPF1 UBR7 KLHL9 HUNK CEP104 HACL2 WSB1
IGHM CLCNKB KCND3 NOC2L PIP4K2A SIGLEC8 NUDT9 NPEPL1 PTMA SERPINB13

Down-regulated or lower (45):
ABCC3, ADA, ADCY2, AGRN, AMIGO2, ANAPC5, AP3S2, ARHGAP35, ASIC3, ATXN7L1, BCL7A, BCLAF1, BTC, C6orf62, CADM4, CAPN10, CASP10, CD27, CDC42BPA, CDK10, CDKN2D, CEBPE, CEP83, CEP85, CLDN7,
CYP4F11, DEPDC5, DHRS12, DHRS2, DOCK5, DPT, ECEL1, ESS2, FBXO38, GOLGB1, H4C4, HMGCS1, NALF2, NTRK2, PNLIPRP2, PPP1R17, RARB, RRN3, UTP14A, ZNF862
